# CPC011 VCAP 24H-prazosin hydrochloride-10.0

Organism: Homo sapiens
Source: Enrichr library LINCS L1000 Chem Pert
Set type: genes differentially expressed after treatment with a drug or compound
Resource: https://clue.io/

Up-regulated or higher (23):
- CALY (calcyon neuron specific vesicular protein)
- DUSP6 (dual specificity phosphatase 6)
- CCR1 (C-C motif chemokine receptor 1)
- ACTB (actin beta)
- CFH (complement factor H)
- CYP2A7 (cytochrome P450 family 2 subfamily A member 7)
- HTR5A (5-hydroxytryptamine receptor 5A)
- GPR161 (G protein-coupled receptor 161)
- ATF7IP (activating transcription factor 7 interacting protein)
- PROS1 (protein S)
- ADCYAP1 (adenylate cyclase activating polypeptide 1)
- IGF1R (insulin like growth factor 1 receptor)
- ALG12 (ALG12 alpha-1,6-mannosyltransferase)
- ME2 (malic enzyme 2)
- JPT2 (Jupiter microtubule associated homolog 2)
- WSB1 (WD repeat and SOCS box containing 1)
- ZNF329 (zinc finger protein 329)
- APBA1 (amyloid beta precursor protein binding family A member 1)
- ADH5 (alcohol dehydrogenase 5 (class III), chi polypeptide)
- MARS1 (methionyl-tRNA synthetase 1)
- BHLHE40 (basic helix-loop-helix family member e40)
- TRAPPC6A (trafficking protein particle complex subunit 6A)
- ZC3H7B (zinc finger CCCH-type containing 7B)

Down-regulated or lower (29):
- APLNR (apelin receptor)
- GABBR2 (gamma-aminobutyric acid type B receptor subunit 2)
- ADM (adrenomedullin)
- ZXDB (zinc finger X-linked duplicated B)
- CDKN2D (cyclin dependent kinase inhibitor 2D)
- ACTR5 (actin related protein 5)
- C6orf62 (chromosome 6 open reading frame 62)
- WASHC3 (WASH complex subunit 3)
- LHX1 (LIM homeobox 1)
- ABHD2 (abhydrolase domain containing 2, acylglycerol lipase)
- BTF3P11 (basic transcription factor 3 pseudogene 11)
- ZXDC (ZXD family zinc finger C)
- LINC00652 (long independently transcribed non-coding RNA 652)
- CCNC (cyclin C)
- RRP8 (ribosomal RNA processing 8)
- REEP5 (receptor accessory protein 5)
- ANKRD2 (ankyrin repeat domain 2)
- ELP1 (elongator acetyltransferase complex subunit 1)
- CLOCK (clock circadian regulator)
- AKT1 (AKT serine/threonine kinase 1)
- ZWILCH (zwilch kinetochore protein)
- APRT (adenine phosphoribosyltransferase)
- ANXA2P2 (annexin A2 pseudogene 2)
- ELL (elongation factor for RNA polymerase II)
- GTPBP4 (GTP binding protein 4)
- SMNDC1 (survival motor neuron domain containing 1)
- TRPM3 (transient receptor potential cation channel subfamily M member 3)
- CRYZ (crystallin zeta)
- ZWINT (ZW10 interacting kinetochore protein)
